# Bezafibrate-617 mg/kg in Corn Oil-Rat-Heart-1d

Organism: Rattus norvegicus
Source: Enrichr library DrugMatrix
Set type: genes differentially expressed in rat or human cells and tissues after a compound
Resource: https://ntp.niehs.nih.gov/drugmatrix/

Up-regulated or higher (301):
Abcb6, Abcf1, Abcf2, Abi3bp, Acaa1b, Acaa2, Acadl, Acadm, Acads, Acadvl, Ackr3, Acox1, Acsl1, Acta1, Adam15, Adamts1, Adra1b, Agpat2, Aifm1, Akr7a3, Alad, Alb, Alkbh3, Alpk3, Anp32e,
Anxa5, Aoc3, Ap2m1, Apoe, Apoo, Aqp7, Arl6ip5, Arpin, Atp1b1, Atp5f1a, Atp5mc2, Atp5pb, Atp5po, Babam2, Bag1, Bag3, Baiap2, Bckdhb, Bhlhe41, Bpnt1, Bri3, C17h6orf62-ps1, C1qc, Ca3, Calm3,
Canx, Ccdc80, Ccn2, Ccng1, Cd36, Cdk11bl1, Chchd3, Chkb, Ciapin1, Cidea, Cisd1, Cisd3, Clk4, Clpx, Col4a1, Cope, Copz1, Cox17, Cox18, Cox5a, Cox6a2, Cox7b, Cpt1a, Cpt1b, Cpt2,
Crat, Cryab, Csde1, Ctbp1, Cyp2e1, Dcn, Decr1, Dgat1, Dgat2, Dlat, Dnajc15, Doc2g, Dph3, Dynll1, Ece1, Echs1, Eci3, Egln1, Ehhadh, Eif2s1, Eif4e, Emc10, Ephx2, Faap24, Fabp1,
Fabp4, Fam120a, Fam98a, Fbxw5, Fgl2, Fhl1, Fhl2, Fitm2, Fth1, Furin, G3bp2, Gask1b, Gc, Gclc, Gda, Glul, Gnpat, Gpat4, Gpihbp1, Grn, Gstp1, Guk1, Hadh, Hao2, Herpud1,
Hk1, Hmgn3, Hnrnpk, Hnrnpm, Hp, Hspb6, Hspb7, Hspb8, Iars1, Ibsp, Ifngr1, Iqsec2, Itga7, Itgb1, Ivns1abp, Kansl3, Kars1, Kcna2, Kcnk3, Klf4, Lamb2, Lamtor1, Ldb3, Lmcd1, LOC364802,
Lrg1, Lrpprc, Lsm5, Ltbp4, Macrod1, Map1a, Map2k1, Mapk1, Mcrip2, Me1, Med25, Mfap5, Mfge8, Mfn2, Mgat3, Mgll, Mgst1, Miga2, Mlip, Mlycd, Mmp14, Mrpl30, Mrpl45, Mrpl50, Mrps5,
Mtarc2, Mypn, Napa, Ndrg4, Ndufb10, Nedd4, Nedd8, Neurl2, Nisch, Nnt, Nploc4, Ntmt1, Nudt7, Pccb, Pdk4, Pebp1, Penk, Pgam1, Pgap6, Phb2, Phlda3, Phpt1, Pklr, Plat, Plcg1,
Plec, Pnpla2, Polr2f, Popdc1, Postn, Ppcs, Ppfibp1, Ppif, Ppm1b, Ppp1cb, Ppp2ca, Psma5, Psmb3, Psmc1, Psmd2, Ptpa, Rab11a, Rab11b, Rack1, Ramp2, Ran, Rangrf, Rbis, Rbm10, Rbm18,
Retsat, RGD1564906, RGD1565889, Rheb, Rpl10, Rpl10a, Rpl39, Rpl6, Rps15, Rps6, Rrp7a, RT1-DMb, Rxrg, Samm50, Sdcbp, Sec31a, Sfrp2, Sgta, Sh2b1, Shank3, Slain2, Slc12a7, Slc16a1, Slc25a20, Slc25a3,
Slc25a4, Slc40a1, Slc4a3, Sln, Smim7, Smpd1, Sms, Snrk, Snx33, Sod1, Sorbs2, Sparc, Sparcl1, Sptbn1, Stradb, Sugp2, Sulf2, Sult1a1, Sult1e1, Swi5, Tcp1, Tfam, Tgm2, Timm10, Timm13,
Timm17a, Tjp1, Tmed10, Tmem14c, Tmem50b, Tmem65, Tmem82, Tnfrsf12a, Tprg1l, Tpt1, Tspan3, Ttc19, Txnip, Ube2f, Ucp2, Ucp3, Ugp2, Urod, Uso1, Vdac2, Vdac3, Vegfb, Wdr83os, Wsb2, Yaf2,
Zfp330

Down-regulated or lower (299):
Cd74, Plpp7, Ndufs2, Rps19, Psme2, Atp5f1d, Pts, Lamp1, Calm2, Hmgn1, Cdc42, Nap1l4, Ddi2, HIAT1, Sh3bgr, Tspan12, Pln, Fmc1, Fam162a, Tnfsf12, Rnf130, Ttc1, Pxmp2, Dyrk2, Glod5,
Tsen34, Psmb4, Casq2, Tpm2, Pofut2, Ndufa3, C18h18orf32, Ehd4, Nptn, Atp5f1c, Rrad, Adora3, Mrps12, Tns1, Pcmtd2, Ybx3, LOC690109, Pdlim3, Sypl1, Tmcc2, Acat1, Irx4, Ndufa5, Zeb1, Itgb1bp2,
Wbp1l, Prkar1a, Hrc, Stmn1, Mrps28, Rab3a, Hmga2, Auh, C20h6orf136, Luc7l2, Nfib, Ddx6, Mrpl15, Psme1, Copz2, Gbe1, Lhfpl6, Fblim1, Banf1, RGD1561181, Tubb4b, Maf1, Lgals1, Cdc50a, Apln,
Fuom, Uqcrc2, Arl8b, Dnlz, Pxdn, Pecr, Khdc4, RT1-Da, Cxxc5, Hspa8, Rps10, Cavin3, Bsg, Ccdc141, Qki, Clu, Sert1, Btbd1, Perp, Il16, Prph, Mtx2, Rpl12, Tfrc, Timm8a1,
Acp6, Adamtsl4, Rtn2, Pnrc1, Vegfa, Akr1b1, Mrps23, Snw1, Rps3a, Ccdc47, Mpc1, Paqr6, Tnks2, Sdhb, Son, Ndufs6, Tceal8, Mrpl32, Marchf6, Htra3, Mrps16, Tmem256, Tpm4, Prdx1, Eif5,
RGD1563521, Plekhf1, Isyna1, C10h17orf58, Rnf10, Tmem38a, Rsrc2, Fundc1, Park7, Mrpl3, Lmod2, Mylk3, Idh3g, Tceal9, Tigar, Rhot1, Lamb1, Ywhah, F8, Mrps35, Ankmy2, Lyz2, Hprt1, Rbmx, Tmem126a,
Dlc1, Mxd4, Col6a3, Lamtor2, Rgs5, Mgp, Slc38a2, Immt, Sgcb, Hhatl, Efnb3, Nrep, Tcf4, Hip1, Ctnnal1, Bcas2, Alas2, Rreb1, Cops9, Ckm, Cs, Tpm1, Cavin1, Micos10, Etfb,
Popdc2, Atp5mc1, Ankrd10, Ints13, Slc4a1ap, Stard7, Vim, Pacc1, S100a16, Rpl29, Spink8, Hrg, Chpt1, Mcee, Smim3, Tardbp, Cox8b, Pdk1, Trappc2, Fbxw11, Gja1, Rnpep, Baat, Txlnb, Anapc5,
Sub1, Vps51, Flna, Hikeshi, Trim63, Nme2, Ehd2, Actn2, Pcbp1, Bzw2, Rps11, Arhgap21, Marcks, Tppp3, Atp5mc3, Ldaf1, Inhbe, Mmp15, Hipk1, Mybpc3, Acta2, Mdh2, Sdhd, Mrpl16, Tacr1,
Rtl8a, Clic2, Tagln2, Coa5, Ndufb8, Pkig, Habp4, Tbca, Smad5, Rps20, Kgd4, Pole4, Egln3, Rarres2, Ldhal1, Kdelr2, Oxa1l, Scp2, Ddc, Rps5, Zfand6, Slc35f5, Depp1, Txn1, Lman1,
Myadm, Ndufb7, Lias, Gclm, LOC685548, Uqcrh, Med1, Golga4, Ldhb, Mef2a, Ndufaf3, Rpl32, Ppp1r14c, LOC679725, Azi2, Hopx, Cav1, Dst, Kmt2b, Aldh6a1, Plbd1, Acot13, Pabir1, Atp5mf, Ybx1,
Dram2, Lgals3bp, Rpl35a, Rps17, Nrbp2, Alas1, Dnajc8, Mrpl42, Cav3, C19h1orf198, Mrpl17, Tsc22d4, Lsm14a, Ndufb11, Tnni3, Mier1, Myl3, Adprhl1, Ndufs7, Anapc11, Uqcc2, Mrfap1, Tars2, Igfbp5
